Gene set: MIER1
Organism: Homo sapiens
Source: Harmonizome dataset CM4AI KOLF21J CRISPRi Gene Perturbation Atlas
Set type: gene perturbation
Association: gene-gene perturbation associations by differential expression of gene A following perturbation of gene B
Measurement: gene expression by RNA-seq
mesoderm induction early response 1, transcriptional regulator. This gene encodes a protein that was first identified in Xenopus laevis by its role in a mesoderm induction early response (MIER). The encoded protein functions as a transcriptional regulator. Alternatively spliced transcript variants encode multiple isoforms, some of which lack a C-terminal nuclear localization signal. [provided by RefSeq, May 2013] (NCBI Entrez Gene Database, 57708)

Increased expression (230):
POF1B, IFIT1B, DND1, ARSF, TNFSF10, RIPPLY2, CFAP45, TMEM176A, CHRNA6, C8orf89, MAG, ABCG8, DNAJB13, SERPINA12, ASGR2, PRAP1, SLC6A20, GARIN1A, NMBR, ANGPTL5, LY6S-AS1, ANGPTL4, MISP3, S100Z, RAX,
VWA5B1, MBD3L3, LRRC55, IRX4, PERM1, SIGLECL1, NLRP5, IL4, MGAM2, CILP, PCDHB7, HORMAD1, VPREB3, APOA2, ERAP2, AVP, MISP, GAD2, C1GALT1C1L, KIF2B, OR2AJ1, TNFRSF9, TRAT1, DEFB106B, CYP4B1,
PLXNB3, PITX3, SCNN1G, OLFM4, LRG1, PLCH2, PTGS2, IYD, SPATA31H1, TRIM31, CYLC1, SAG, MYEOV, TYROBP, ZNF705B, CLEC6A, SDR16C5, FMOD, STX11, FRG2C, ZC3H11C, DRC3, ZNF593OS, STING1, IRAG2,
ALDOB, LTB4R2, SCEL, ACE2, LRRC73, LRRC72, PRB1, SRPX2, SIX1, OR5P3, CD6, CARD16, CARD18, UCN, FRMD7, CYP26C1, MTNR1B, FGFBP2, FMR1NB, OOSP1, LRRC3C, SBSN, CYP3A4, OR2AT4, RAB11FIP3,
WDR87, SERPINB11, MUC13, VWA3A, FBXO39, PLA2G4D, TIPE2, PLEKHS1, FBXO47, TOPAZ1, C8G, SLC17A8, DMTN, EBF2, IL17REL, EDN3, RGS11, AQP8, TCEA3, CYP8B1, CLDN34, TMEM132E, CLEC4D, LRRC46, TRIM50,
COX6A2, NT5DC4, B4GALNT1, HMGB4, ORM2, RTN4RL1, GRAP2, EFCC1, TGM7, NKX6-1, IL27, PPP1R3A, CLEC18A, FKBP1C, ZNF831, RNF224, CYP2C19, FGF10, IBSP, TP63, CRHBP, OR8B3, SCN3A, SH2D1B, PXT1,
CYTH4, MOG, CROCC2, KRCC1, ESR1, PSMB1, FABP5, CNOT2, SYMPK, ACRBP, KCND3, OR4D1, HSP90AA1, KLK10, RPS9, LRRC57, MGAT4B, DNTTIP2, COA5, CLN6, SNX15, ATPAF1, ERF, PCDHGA1, PCDHB5,
CDC5L, PRKRA, ABLIM3, CA7, IER3IP1, IFI27, TSPAN19, ACO2, PADI1, FABP3, PEX10, DEUP1, GCOM1, MRPL3, DMRT1, EXTL1, MYH15, SCT, SAMD5, ADIRF, C11orf68, CHIT1, EVI5, AEBP2, GADD45G,
TRNP1, CLK4, RAN, MORF4L2, OSER1, IER2, CBARP, RPS27, BIRC5, SWT1, HLA-DPB1, PARP16, EPB41L3, GRHL2, FBXO34, AZI2, GABARAP, TRIM11, EXTL3, RBM7, LIN37, ZSWIM7, MMP17, PARVA, MRPS7,
ATF6B, OMA1, SLC35H1, TSPYL5, DPH1

Decreased expression (122):
ENPP3, PLET1, LOC124903233, PCDHB14, IAPP, TRPM1, ATP6V0A4, TSPAN16, PNMA6F, ADGRG1, TMEM179, AQP3, PLCXD3, COL9A2, USP26, SERPINA10, DGAT2L6, VMAC, DEFB134, ALOX15B, LMOD2, TAFA3, GPRC6A, CA1, TMOD4,
VAV1, NWD1, NPIPA7, GADL1, CD200R1, LMOD3, LRRK2, SLC35G5, OCM, HLA-DQB1, ITPRID1, ZNF740, MTMR3, YLPM1, MYC, ZNF112, TAF11, PAIP2, TSLIG3A, TRPM6, RPRM, FAM76A, REXO4, PQBP1, DHCR7,
CUL1, SLCO2A1, KLHL42, ALG6, FERMT2, HNRNPUL1, CELF2, PLA2G10, KRT222, TTC29, SNX3, FNDC11, NAPG, FBXL7, CASR, TBX6, IQCJ, SH2D7, CACNA2D3, CTNNBIP1, FAM78A, MCTS1, TIGD7, HERC4, TFR2,
ADNP2, MIER1, ZNF549, H4C2, ZNF84, TBK1, H2BC21, CFAP54, PLCG1, SPSB4, FBLN7, PIWIL4, SCP2, TSGA10IP, C18orf54, RALBP1, CHMP5, CCDC169, TAX1BP1, NET1, DDX41, SYNJ2, DBT, NYNRIN, GPR137C,
ORMDL2, DNHD1, UFL1, IGFLR1, SRRM3, PDS5A, SIGIRR, POLDIP2, LHFPL6, AP3S1, KPNA5, VPS52, SETD2, GPR107, WBP11, UBAP2, STAR, MCMDC2, ZNF280C, CHRNB4, ITPRIPL1, TSC1
